Organism: Homo sapiens
Source: Harmonizome dataset CMAP Signatures of Differentially Expressed Genes for Small Molecules
Set type: small molecule perturbation
Association: gene-small molecule associations by differential expression of gene following small molecule perturbation
Measurement: gene expression by microarray

Increased expression (96):
APC, EMP1, TMEM63A, NAA80, PDE3B, ADGRL1, DGKI, FOXF1, COMT, KATNB1, ZNF532, NSD3, PPIL2, PRKD1, POFUT1, JAK2, FGD1, PALM, SIK3, COL10A1, SPTBN5, C1orf54, CD6, SMARCA5, PRKAR2A,
PER3, COL1A1, PIP4K2B, COPG2IT1, TTC38, TMEM144, PDZK1, A4GNT, SLC6A6, SMG6, NPY1R, LOC730101, ICA1, EIF2S2, CSPP1, NBL1, FHL1, CSNK1G1, AP2A2, GAD1, EGR3, MYBL1, CLGN, SQLE, CSF1,
ZNF573, SLC7A8, GGA2, TTC39A, ELOVL5, PAX5, SLC24A3, PURG, MBD1, CBL, TUBA3C, GABRB2, SHMT1, GRIP2, ADGRA2, KCNJ5, PAX2, GAR1, TGFA, ZNF407, CRYAB, FAM30A, ZNF493, CDC42EP3, FAXDC2,
CXCL12, CMKLR2, BANK1, MAPRE3, NKX3-2, SLCO4C1, GPATCH4, LINC03124, POMT2, SAYSD1, SLC23A2, WHRN, AQP1, EIF2AK1, SNAPC2, SOS1, SRSF1, BMAL2, RIMS2, SPRY2, IZUMO4

Decreased expression (98):
PEX26, RCAN3, CCRL2, FRS2, GALK1, METTL25B, ADAM2, TCTN1, GPR3, SULT1B1, KLF3, CLDN17, PLA2G4C, PLAT, CLSPN, ARC, P2RY1, PLEKHO2, DNAJC28, TRANK1, IDI2-AS1, ZNF408, HAMP, PAIP2B, GSTP1,
LINC00597, ADAM15, CLCA1, TNFSF9, H4C4, VLDLR, ATAD5, CFAP45, ATXN2, DNAJA4, STEAP4, HSPB6, LLPH, ZNF134, NEAT1, FBXO2, ZDHHC11, WDR76, KHDRBS2, POM121, POLL, MTSS2, SPRY1, USB1, PKD1L1-AS1,
HCAR3, NAALAD2, DRD1, ADTRP, STON1, NPR3, PRICKLE3, H2BC11, MAP3K1, TMEM158, RNASEL, H1-4, USP5, KCNF1, XDH, OLFML2A, PREX2, PRDM14, CDH10, APOC4, CCNT1, NRSN2, KPNA5, GCNT2, LOC100131532,
PMCHL1, IPO8, ZNF10, IL12RB1, ASH1L, CCZ1B, FBXL6, PRRG4, GRTP1, ARHGEF28, GUSBP3, NEUROD1, INO80D, CLIC2, LARP6, BAG4, CALB2, SCHIP1, MXD3, ONECUT2, UBQLN4, WDCP, TNKS2

Set: etynodiol-6479
